Organism: Homo sapiens
Source: Harmonizome dataset CMAP Signatures of Differentially Expressed Genes for Small Molecules
Set type: small molecule perturbation
Association: gene-small molecule associations by differential expression of gene following small molecule perturbation
Measurement: gene expression by microarray

Increased expression (98):
NRG2, FLI1, ELK1, CNPPD1, ERN2, RALGPS1, CALD1, PEX11A, SAYSD1, NPIPB15, DLK2, ZNF552, ELF2, PSD3, SUGP1, IL27RA, FCF1, LRRC41, RRAGB, LDAF1, C1orf105, EIF2S2, FOXA2, SMG1, WDFY3,
ZNF93, FZD1, VPS26C, ATP5F1C, GALNT14, HSPA6, KDM4D, MYRF, RBBP9, GGA2, MCTP1, SNAP23, NADK, SEMA4G, XPNPEP3, PI4K2A, PRKRIP1, UBQLN4, ITGB5, TEX261, SLC24A1, ZNF286A, ZNF614, VPS37C, C9orf40,
ZNF224, MRPL52, BMP4, EDNRA, HK2, CREM, TLK1, SLC22A4, SPATS2L, NUDT6, ELK3, TRIM66, BRD3OS, KCNMB4, SHISAL1, TSKU, NCAPH2, TUSC3, ERCC5, EPHB3, CDK13, MARK4, ANKRD12, ZNF426, NSD2,
PRR16, SGCB, HEG1, MANBA, EFNB1, GOSR2, CLCN7, CELSR2, BBIP1, TFEB, VEGFA, RPS6KB1, WDHD1, CPSF6, MIIP, PNISR, SLITRK5, MBTPS2, TRPV1, SLC19A1, KMT5A, DYRK2, IFI6

Decreased expression (98):
- KRT33A (keratin 33A)
- SESN1 (sestrin 1)
- IFT54 (intraflagellar transport 54)
- RTL8A (retrotransposon Gag like 8A)
- CCDC85C (coiled-coil domain containing 85C)
- AKR1B1 (aldo-keto reductase family 1 member B)
- TEDC2 (tubulin epsilon and delta complex 2)
- COG7 (component of oligomeric golgi complex 7)
- ZNF580 (zinc finger protein 580)
- GAMT (guanidinoacetate N-methyltransferase)
- CDC42SE1 (CDC42 small effector 1)
- ZNF276 (zinc finger protein 276)
- SLC35F6 (solute carrier family 35 member F6)
- PPT2 (palmitoyl-protein thioesterase 2)
- EGF (epidermal growth factor)
- MAP4K2 (mitogen-activated protein kinase kinase kinase kinase 2)
- KLHL26 (kelch like family member 26)
- CMKLR2 (chemerin chemokine-like receptor 2)
- ZNF37BP (zinc finger protein 37B, pseudogene)
- ALDH2 (aldehyde dehydrogenase 2 family member)
- SNORA21 (small nucleolar RNA, H/ACA box 21)
- HYAL3 (hyaluronidase 3)
- UBTD1 (ubiquitin domain containing 1)
- CLCN5 (Cl-/H+ antiporter 5)
- SLC46A3 (solute carrier family 46 member 3)
- ATF7IP2 (activating transcription factor 7 interacting protein 2)
- H3C8 (H3 clustered histone 8)
- CPTP (ceramide-1-phosphate transfer protein)
- APOL6 (apolipoprotein L6)
- RHOC (ras homolog family member C)
- GALT (galactose-1-phosphate uridylyltransferase)
- PTTG3P (pituitary tumor-transforming 3, pseudogene)
- PIM2 (Pim-2 proto-oncogene, serine/threonine kinase)
- SH2D2A (SH2 domain containing 2A)
- FMO4 (flavin containing dimethylaniline monoxygenase 4)
- CLDN15 (claudin 15)
- NR1H3 (nuclear receptor subfamily 1 group H member 3)
- ORAI3 (ORAI calcium release-activated calcium modulator 3)
- CLIC3 (CLIC family member 3)
- DNM3 (dynamin 3)
- LY6G5C (lymphocyte antigen 6 family member G5C)
- PDGFRL (platelet derived growth factor receptor like)
- CNGB3 (cyclic nucleotide gated channel subunit beta 3)
- CTC1 (CST telomere replication complex component 1)
- TUBA3D (tubulin alpha 3d)
- BCORL1 (BCL6 corepressor like 1)
- COBL (cordon-bleu WH2 repeat protein)
- MFGE8 (milk fat globule EGF and factor V/VIII domain containing)
- FPGS (folylpolyglutamate synthase)
- VEZT (vezatin, adherens junctions transmembrane protein)
- ZKSCAN3 (zinc finger with KRAB and SCAN domains 3)
- ADCY6 (adenylate cyclase 6)
- SEC14L2 (SEC14 like lipid binding 2)
- BDH1 (3-hydroxybutyrate dehydrogenase 1)
- PITPNM1 (phosphatidylinositol transfer protein membrane associated 1)
- TRIM21 (tripartite motif containing 21)
- TRPM4 (transient receptor potential cation channel subfamily M member 4)
- ABTB2 (ankyrin repeat and BTB domain containing 2)
- KDM5C (lysine demethylase 5C)
- STAG3 (STAG3 cohesin complex component)
- TNS2 (tensin 2)
- FAM53B (family with sequence similarity 53 member B)
- DNAL4 (dynein axonemal light chain 4)
- TPRA1 (transmembrane protein adipocyte associated 1)
- PLEKHM2 (pleckstrin homology and RUN domain containing M2)
- SYT17 (synaptotagmin 17)
- IFNAR1 (interferon alpha and beta receptor subunit 1)
- MAP6D1 (MAP6 domain containing 1)
- FBXL15 (F-box and leucine rich repeat protein 15)
- CBY1 (chibby 1, beta catenin antagonist)
- WDR91 (WD repeat domain 91)
- SMARCAL1 (SNF2 related chromatin remodeling annealing helicase 1)
- SMPDL3B (sphingomyelin phosphodiesterase acid like 3B)
- ECM1 (extracellular matrix protein 1)
- TEAD3 (TEA domain transcription factor 3)
- PARD6A (par-6 family cell polarity regulator alpha)
- KIAA1549L (KIAA1549 like)
- MMP13 (matrix metallopeptidase 13)
- PRRG2 (proline rich and Gla domain 2)
- VPS33A (VPS33A core subunit of CORVET and HOPS complexes)
- MUC3B (mucin 3B, cell surface associated)
- CDC42EP1 (CDC42 effector protein 1)
- REXO4 (RNA exonuclease 4)
- SCMH1 (Scm polycomb group protein homolog 1)
- NOTCH1 (notch receptor 1)
- ABHD8 (abhydrolase domain containing 8)
- POMT2 (protein O-mannosyltransferase 2)
- TIMM50 (translocase of inner mitochondrial membrane 50)
- ZMYM3 (zinc finger MYM-type containing 3)
- RAB3A (RAB3A, member RAS oncogene family)
- ABCC5 (ATP binding cassette subfamily C member 5)
- PC (pyruvate carboxylase)
- APH1B (aph-1B gamma-secretase subunit)
- SPSB1 (splA/ryanodine receptor domain and SOCS box containing 1)
- ITGB2 (integrin subunit beta 2)
- NPDC1 (neural proliferation, differentiation and control 1)
- PPP2R3B (protein phosphatase 2 regulatory subunit B''beta)
- ABCA7 (ATP binding cassette subfamily A member 7)

Gene set: dihydrostreptomycin-2074
